# Lymphoblastoid Ahr Ligand Treatments GSE116637 2

Organism: Homo sapiens
Source: Enrichr library RNAseq Automatic GEO Signatures Human
Set type: genes differentially expressed between conditions of a GEO RNA-seq study

Up-regulated or higher (250):
ANKRA2 RIOK3 RASAL1 RASL10B BCOR GRM4 TLCD1 TSPAN33 KCNIP4 CCM2 FGGY SLC2A11 HSPD1P11 FAM3A ZNF487 NPM1P40 ZNF160 C2 ERLIN2 ATP8B4 DCN NCAN GDAP1 CENPP ZNF333
CLDND1 ERCC6 CPOX LCTL IDNK LMNA NOX4 CRB1 ANKAR AHRR PLA2G2C RP11-814E24.3 ABCA5 BRIP1 JUN CEP295 AL590762.10 TGM5 SLC9A3 TP53I3 DDB2 EYA1 CCDC7 DOK6 RUFY2
RP1-217P22.2 PRIMPOL ORC3 CYP1A1 STMN3 RGL1 GATAD2A FAM120B CCDC90B SHF BRCA1 BGLAP HCFC2 RP11-949J7.8 ARVCF CABLES1 LPXN LEKR1 TCAF2 RP11-562I5.2 LPO PPP1R15A QSOX2 TUT7 SLF2
INPP4A MED21 ZNF530 VIPAS39 RP11-488L18.4 PIGX CA6 ERI2 USP51 RP11-480N24.4 PA2G4P4 CEP162 ABCA10 OR7E128P RGS20 E2F7 NPAS2 RECQL TRPM4 MC2R ZNF519 SCRN3 GTF2IP7 GIN1 IRF5
OARD1 STPG4 SPTBN4 RP11-235E17.2 CYTH1 CPAMD8 LY6G5C SMG6 RP11-849H4.2 ANAPC4 AC004381.6 DENND6B ZNF578 PPM1D DPF1 C6orf132 GLIPR1 TMPRSS4 EVL ATP9A TEN1-CDK3 ZNF200 MAPDA PRMT9 RP11-175P19.2
EXOC3 CD3G GPR35 FAH FPGT SNRPGP4 HTT NCBP3 EDC3 ITGB7 ALS2 SEPTIN9 RRM1 TMEM8B OGA RP11-690I21.1 GEN1 WDHD1 LDB3 EXOC1 ZNF746 SMAD3 SATB2 KLHL27 TAX1BP1
CXCL8 RALB TCAIM SLC1A4 ALG10B GPR68 ZMYND12 POLA2 SMC2 DLG1 MASP1 RP11-231P20.2 DGKI HROB RP11-133N21.7 CCDC121 CCDC14 HES2 TTI1 DDX24 TAF9B S1PR1 PTK6 FBXL9P AC008072.1
ATP1B2 ITGA7 MLPH PCM1 NPAT RARG KDM4C ANKRD13C ZBTB21 MLH1 TIPARP G2E3 CYP4F2 ANKRD13C-DT IGF1 PTEN ARMC9 GRIN2D KB-1980E6.2 DDX18P1 LHX4 PATE2 HIC1 TMEM138 CYP1B1
MYO1G RP11-542C16.2 KCTD18 NUP43 SSH1 ACER2 PRPF40B HSDL2 RPL38P4 EMD ZNF518A CCDC15 UBXN8 MATN2 MAPT XRCC5 IKBKB INPP5B PPDPF MRE11 CHLSN ASB2 RP11-465B22.3 NKD2 FDXR
RARRES2 FAM107A TRAPPC11 MCM8 RDX SMIM3 ZBTB12BP CPT2 BBS4 KLRK1 NEUROD2 UHRF2 KLLN PDLIM1 CTD-2228K2.1 XPC CEP78 COMMD4 MSH4 PREPL SOHLH2 PSMC1P1 ANKRD24 PNPLA5 DGKB

Down-regulated or lower (250):
AAMP, AC008074.1, ACIN1, ADIPOR2, ADISSP, AGAP3, AKAP8, AKT2, AMPD2, ANKRD40, ANKS1A, APBB1IP, ARFIP2, ARHGAP35, ARIH2, ARMC6, ATP13A1, ATP6V0B, ATXN7L3, AUP1, AXIN1, BCAS4, BORCS8-MEF2B, BRD4, BRMS1,
BTLA, C1QTNF9, CCDC188, CCDC73, CCDC86, CCNQ, CD320, CDK9, CELF1, CHPF2, CICP16, CLCN6, CLSTN2, CLUH, CNOT3, COMT, CSK, CTBP1, CTD-2207O23.3, CTDP1, CXCL12, DDA1, DDN, DEDD, DEXI,
DHCR7, DHX30, DHX37, DNAAF2, DNAI7, DNAJC5, DPP10, ECSIT, EEF1D, EGR3, EIF4EBP3, EIF5A, ELK4, EMC9, EMP3, EPOP, ERP44, EXOSC7, FADS2, FAM131A, FAM197Y3, FASN, FCHSD2, FEM1A, FGD2,
FLT4, FTH1P3, GEMIN4, GIT1, GJA9, GNB1L, GPR137B, GRAPL, GTPBP3, H2BC20P, H4C1, HIRA, ICAM3, IER2, ILF3, IMP4, INO80, INO80B-WBP1, IPO4, IRAG2, IRF2BP1, ISY1-RAB43, ITPRIP, JMJD8, JTB,
JUND, KDM2B, KLF16, LRRC2, LSM10, LSM7, LSS, LTAP1, MAP2K1, MAP2K3, MAZ, MBLAC1, MCRIP2, MEPCE, MFSD12, MLLT1, MLST8, MPDU1, MRFAP1L1, MRPL34, MRPL38, MRPL4, MS4A1, MTHFD1L, MTMR14,
MYC, NACC1, NCOA5, NDEL1, NDST1, NDUFB9, NID2, NOP16, NR1D1, NRROS, NSUN4, NTHL1, ORAI1, OSBPL11, OTUB1, PCDHB16, PDXK, PEDS1-UBE2V1, PKN1, PLCD4, PLEKHG7, PLEKHM2, POLG, POLR3D, POLR3H,
PPP1R3F, PPP1R9B, PPP6R1, PPRC1, PQBP1, PRCC, PRMT1, PYCARD, RAD23A, RANBP3, RAP2A, RASAL3, RAVER1, RCC2, RDH11, RFX1, RGS19, RHOF, RIMBP3B, RIPK2, RNASEK, RNF145, RP11-330H6.5, RP11-335G20.7, RP11-507K12.1,
RPL13AP25, RPS19BP1, RPUSD1, SAFB, SAFB2, SCGB2B2, SCML4, SCO2, SENP2, SETD1A, SH3BP5L, SLC17A9, SLC18A2, SLC25A19, SLC38A12, SLC38A2, SLC39A1, SLC4A2, SLC71A1, SLC9B2, SMG5, SPECC1L, SPEG, SPOP, SRRT,
SRSF9, SSNA1, ST6GALNAC4, ST6GALNAC6, STK40, STX10, STX1A, SUGP1, TGIF2-RAB5IF, THAP11, THAP3, THAP4, THEM6, THOC6, TIMM22, TIMM50, TKT, TMCC3, TMED7-TICAM2, TMEM147, TMEM170A, TMEM201, TPST2, TRAP1, TREML2,
TRGV2, TRIM28, TSSC4, TTI2, U2AF2, UBE2M, UBE2O, UBE2Q1, UBR4, UBTD1, UIMC1, WDR55, WNT10A, YY1, ZC3H12B, ZDHHC16, ZMYND19, ZNF143, ZNF165, ZNF212, ZNF276, ZNF408, ZNF592, ZNF787, ZNF791

Study: GSE116637
